# Physical Calreticulin Thrombopoietin Transformation GSE74890 1

Organism: Mus musculus
Source: Enrichr library RNAseq Automatic GEO Signatures Mouse
Set type: genes differentially expressed between conditions of a GEO RNA-seq study

Up-regulated or higher (250):
Chsy1, Ftsj3, Supt16, Nsdhl, Bud23, Brip1, Arf2, Ralb, Stip1, Chek1, Ccdc124, G6pdx, Rnpep, Gm42674, Ndufa5, Ngdn, Mcm5, Gmnn, E2f8, Psmd12, Dok2, Magoh, Uhrf1, Ptgs1, Gart,
Dgcr6, BC055324, Smc1a, Pgd, Sf3a1, Sgo2a, Kif20a, Nasp, Prkar2a, Igsf8, Hmgcs1, Fads2, Atf6b, Mthfd1, Prpf31, Muc20, Cdc7, Enoph1, Myd88, Ormdl2, Cdc25a, Pgp, Nacc1, Hikeshi, Nsf,
Chtf18, Fry, Tfrc, Mtx1, Twf1, Actn4, Cdc45, Stat3, Scd2, Ccne1, Acat2, Mcm10, Clspn, Plk1, Dera, Ldlr, Ppihl, Stk26, Sema6b, Tipin, Lrr1, Lyar, S100a4, Tspan4, Haspin,
Sdf2l1, Haus8, Rfc3, Pdia3, Nup107, Hsp90aa1, Aimp2, Casp3, Chaf1a, Hells, Melk, Angptl2, Atp1b3, Dnajb11, Vac14, Hnrnpm, Pmvk, Pstpip1, Slco4a1, Nudt4, Slc25a10, Uba1, Msmo1, Mvd, Vrk1,
Nudcd2, 1810009A15Rik, Rrm2, Tnfsf14, Cenpk, Dhcr7, Dmpk, Mrps7, Ercc6l, Eftud2, Id1, Ska1, Lig1, Add2, Uchl5, Lyl1, Selp, Phb1, Ccna2, Elovl6, Nelfcd, Ndc80, Lmnb1, Eif4a-ps4, Lpxn,
Spdl1, Eif4a3, Psmc3, Espl1, Fam111a, Sap30, Mybl2, Tubb5, Psmc4, Rpa1, Mcm2, Mcm3, Enkd1, Mad1l1, Tpi1, Ran, Orc6, Snrpd3, Pgam1, Aurkb, Ap2s1, Gtf3c5, Sell, Gzmc, Pim2,
Sigmar1, Pla2g4a, Fasn, Dbi, Dhcr24, Cmc2, Lsm2, Tubg1, Lss, Nmral1, Hirip3, Psmd2, Mrpl52, Cfap298, Umps, Cyp51, Wdr89, Rad51ap1, Blvra, Aifm1, Pfkl, Cdca5, Psmd13, Gpr174, Gm7887,
Tuba1b, Hsd17b4, Sele, Rsl1d1, Brca1, Nxt1, Cdt1, Tubb4b, Ogdh, Cdc6, Sqle, Anp32a, Hk1, Acly, Faap24, Ccnf, Fh1, Fdft1, Zw10, Nup93, Ppp1r18, Hsd17b7, Mlkl, Pgm2, Rnaseh2c,
Creld2, Lrrc59, Gm13461, Tuba4a, Cltb, Spp1, Hip1, Ilf2, Mrpl20, Dnajc12, Dtnbp1, Lactb, Tuba1c, Spc25, Ccne2, Soat1, Shmt1, Naa50, Psmb2, Cdkn2d, Adora3, Nup85, Rrm1, Pcna, Serpinb1a,
Prtn3, Fdps, Hsp90b1, Gps1, Map2k1, Ttk, Cacybp, Calr, Exo1, Higd1a, Vcpkmt, Mrpl12, Slc22a3, Ranbp1, Pkig, Fen1, Chlsn, Tacc3, Isyna1, RP23-62O7.9, Tuba8, Lat, Rps27l, Anp32e, Dhrs13

Down-regulated or lower (250):
Noct, Far2, Fbxl20, Rps15, Mbd6, Hpgds, Nprl3, Ccr2, Niban3, Erbin, Zfp966, Hbp1, Rpl15-ps2, RP23-281F13.1, Dbndd1, Ankrd44, Tfdp2, Smap1, Rps18, Rab38, Pnpla7, Golgb1, Nrip2, Dock8, Vti1a,
Mag, Kcnq3, Gm16503, Kmt2d, Pik3c2g, Cpne5, GM10040, Mycbp2, Smg1, Pusl1, Pde3b, Zbed6, Rgs11, Cramp1, Ern1, Dcp1b, Kmt2c, Dock10, Fam117b, Cnppd1, Vopp1, Hycc1, Cpa3, Slc12a6, Nuggc,
Gata1, Clec2d, Pkp4, Usp11, Rpl10-ps3, Fam114a2, Dnase1, Gnrh1, Adgra3, Hectd1, Ncoa4, Cideb, Nktr, Ccdc28a, Scin, Slc25a36, Spocd1, Or51ab3, Mylk, H2-T23, Fbxl18, Parp6, Eif3f, P2rx4, Aox4,
Tcta, Plekha5, Gpr34, Slc38a6, S1pr4, Gab3, Il3ra, Gm28557, Trgc4, Csf2rb2, Ell2, Tbc1d5, Bltp1, Aldh2, Cpne8, Wnt2b, Uhrf2, Txnip, Tprg1l, Wdr31, Nr1d2, Frat1, Kmt2e, Fbxo9, Heca,
Gm42878, Dtx3, Apmap, Zfyve27, Nsa2, Zhx2, Kctd18, Gm26920, Mxi1, Prss57, Crebzf, Kmt2a, Sos2, Kidins220, N4bp2l1, Rps27, Ash1l, Jarid2, Rps7-ps3, Kansl1, Rpl10a, Rufy2, Zfp316, Cracd, Armc7,
Fbxl12, Rpl22, Pfkfb2, Elf4, Wdr83, GM10722, Prkce, Rab3gap1, Zfp945, Kdm5b, Skint8, Sipa1l1, Ikzf2, Psg16, Stambp, Vps13b, Mtmr3, Cilk1, Kdm5a, Taf8, Xkrx, Ica1l, Gadd45a, Cyp27b1, Trim56,
Zfp652, Anxa9, GM9864, Zfp276, Usp35, H2bc23, Serpini1, Ubr4, Setd7, Poli, Mdm4, Csgalnact1, Vps13c, Nedd4l, Gda, Hmbox1, Prss42, Hipk1, Plxdc1, Gm9794, Ypel5, Gm8420, Zbtb20, Itgb7, Susd1,
Chd6, Rhag, Ncoa1, Plek, Arl10, Rpl17, Ogt, Herc2, Nsmaf, Rps3a1, Zfp433, Endov, Maml3, Slc18a2, Mc1r, Sp110-ps1, Tnrc6b, Anks3, Zfp236, Smug1, Irf5, Stoml1, Grk3, Nipal3, Rps4x,
Tha1, Unkl, Fam107b, Pdcd4, Csf2rb, Rpl32, Dennd2d, Gm42785, Golga4, Zfp984, Slc25a53, Fbxo40, Irak1, Rmnd5a, Itpr2, Rpl18a, Thsd4, Gm14391, Lpin2, Tkfc, Gm37515, Snx31, Faah, Tmem86b, Prr18,
Psd, Dynlt2b, Rps3a3, Atp8a1, P2ry1, Tyw3, Tmem181a, Rpl23, Gm44715, Ccdc88b, Med12, Wdr97, Aff1, Cog5, Dynlt1c, Gpsm3, Btbd19, Ces2g, Ubp1, Trim58, Mrpl24, Pla2g6, Prpf40b, Runx1, Tbxas1

Study: GSE74890
